Organism: Homo sapiens
Source: Enrichr library LINCS L1000 Chem Pert Consensus Sigs
Set type: genes differentially expressed after treatment with a drug or compound
Resource: https://maayanlab.cloud/sigcom-lincs/#/Download

Up-regulated or higher (246):
ESR1, CASP6, DNAJA3, DUSP6, VDR, PTN, IL11RA, TAOK1, SSPN, SIRT3, EREG, THBS2, TRIM14, NBPF10, RBM26, IFNAR2, TXN, BCHE, CCL8, RACGAP1, CFI, ATP1A2, DDX21, TSPAN5, MT1E,
DHFR, CCNB1, RRM2, SLC39A8, COL10A1, COL14A1, RGL1, ZFPM2, ITGBL1, CXCL14, LPCAT1, ASPA, HOPX, DEGS1, FBLN1, DCLK1, BHLHE41, RAPGEF5, MSL2, CFD, SMYD2, KRT7, TRIM9, PCNA, IFI44L,
WNT5A, ZNF586, SFTPB, NSG1, ISG15, ATG3, MNDA, ZNF124, ESF1, C4BPA, TMEM63A, CIAPIN1, CASP2, BCAR3, VAMP1, GALNT6, HSPB8, GINS1, BRCA1, DOCK9, CCNF, ZNF562, SUV39H1, BARD1, MAF,
NPTX1, ATXN7, GSPT2, LPAR1, AHR, GOLGA8A, HELLS, ZNF160, MTUS1, DNAJB14, EHD3, PPARG, GGCT, HEY2, DTL, IFI44, DENND1B, ANO1, NNMT, PLAAT4, SLC25A46, NPIPB3, PNN, MELK, SLC24A3,
TFPI2, CKS2, SAP30, FKBP14, ASPM, C2CD5, ABCA8, FBXW12, PTPN3, MCM7, IL17RB, IFRD2, SNAP25, HAL, BICD1, CANT1, MCM6, WT1, TFPI, PLN, POLR3G, FGFR1, FCGR3B, HOXC6, LSM5,
CTSG, INTS13, PIK3C2B, OGT, CCZ1B, NPR2, ZNF721, KANK1, CSAD, HAUS2, IFI27, IGF1, PLAAT3, OXTR, RPL10, DPP4, FRMD4A, RBM6, ATP8B1, GBP1, ZWINT, NR2C1, FLRT3, NVL, CD320,
HK2, TYMS, PLCB3, COLEC12, PRR11, PCLAF, CDKN2C, CALCA, CNDP2, MT2A, HGF, SORL1, DIP2A, EIF5A, MT1H, SYBU, HOMER3, IFI6, LRP8, SCGB2A2, AGRN, LYPLA1, ZNF551, FEN1, MSANTD2,
ZNF611, TUBB2B, HSD17B1, VSNL1, TAGLN, WSB1, HSPA1A, SLC20A1, ARHGDIB, TIMM17A, LYPD1, LY6E, AMIGO2, P2RX5, USP6NL, RPIA, COL5A2, ANK2, POLR1B, ZBTB20, EIF5, FUT8, FOXJ3, NEFH, SLC30A1,
TPBG, AEBP1, SCAF4, LEF1, HOXB6, CD96, ZNF587, ATP5MC1, MXRA5, DMXL2, NFIB, HBB, SCGB1D2, TMEM176B, PRODH, LAMP5, DKC1, CDC20, MX1, MCM4, CYBB, PCSK5, HNRNPL, PLIN2, PLS3,
STT3A, NRN1, ADH5, HOXC10, GLDC, SERPINA1, HOXB7, IFIT1, TEFM, CEP170, NOTCH2NLA, SEZ6L2, ZNF83, MAT2A, PUDP, FANCG, MTCL1, RIN2, SFTPA2, AQP1, AOPEP

Down-regulated or lower (247):
ABLIM1, ACTN1, ADAM28, ADAMDEC1, ADCY2, AGT, AK1, AKR1B1, AKR1B10, AKR7A2, AKT3, ALCAM, ALDH1A1, ALDH3A1, ALDH6A1, ANXA3, APBB2, APOC2, ARHGAP15, ARMCX2, ASAP2, ASL, ATF3, ATP11B, AVPI1,
BASP1, BBIP1, BBOF1, BEX3, BLVRB, C3, CAPG, CAPNS1, CAPZB, CARMIL1, CCDC28A, CCN2, CCNG1, CD27, CDK2AP1, CDKN1A, CES1, CETN2, CFDP1, CHMP1B, CHPT1, CIB1, CKB, CLASRP, CLCA1,
CLCA4, CLGN, CNN3, COG7, COL18A1, COQ8A, CORO1A, CREB3L1, CREM, CRK, CSF1, CSTB, CXCL1, CXCL3, CXCL8, CYBRD1, CYP46A1, DAXX, DEPP1, DKK1, DLD, DLK1, DLST, DNAJC12, DRC9,
DUOX2, DUSP1, EEIG1, EIF3I, ESD, ETFB, F3, FAM171A1, FCGBP, FGFR3, FLNA, FUCA1, FXYD6, FZD5, G6PD, GABRP, GALC, GCG, GNA11, GNA13, GNAI1, GNAS, GPX2, GPX3, GSTA1,
HACD1, HEBP1, HIGD2A, HLA-B, HSPB1, ID1, IDH2, IDI1, IFT122, IFT52, IFT57, INSM1, IRF6, IRS2, ITGA6, ITGB4, JUNB, KLF2, KLF4, KLF9, KRT13, KRT17, KRT6A, KYNU, LCN2,
LEFTY1, LITAF, LMO4, LRBA, LSS, LTB, LTF, LXN, MAFF, MAGED2, MAN1C1, MAP3K5, MAP7, MARCKS, MBOAT2, MLF1, MMP10, MMP12, MRPL40, MSMB, MUC4, MUC5AC, MYH9, MYO5A, NBL1,
NDFIP1, NDRG2, NEBL, NEDD9, NFATC1, NKX3-1, NOSIP, NPC2, NR4A1, NR4A3, NUDT9, OAZ2, OCA2, ODAM, OLFM4, OLFML2A, PAK4, PCCA, PFN2, PHYH, PLA2G2A, PLD3, PLEKHJ1, PLK2, PLPP1,
PNKP, PNMA1, PODXL, POLD4, PPP2R5C, PRKACB, PRKAR2B, PRKCA, PRMT1, PSCA, QDPR, RAB27A, RARRES1, REG1A, RELB, RGCC, RGS10, RHOB, RNF130, RPS4Y1, RRAS, RUBCNL, S100A2, S100A7, SCD,
SDC2, SERPINA3, SERPINB6, SERPINI1, SESN1, SF3B5, SGPP1, SH3TC1, SIK1, SLC2A10, SLC44A4, SLC9D1, SNCA, SOD2, SORBS2, SOSTDC1, SPINK4, SPRR3, SREBF1, ST6GALNAC2, STAP1, STC1, STX8, TAGLN2, TARBP1,
TBC1D1, TCEAL9, TFF1, TGM2, TLK2, TMEM14B, TMEM158, TMEM231, TMEM45A, TMPRSS2, TMSB15A, TNFAIP3, TNFSF10, TSC22D1, TSPYL5, TUBA1A, UCHL1, USP14, VLDLR, WWOX, ZC3H12A, ZNF274

Gene set: Levocetirizine
